# Methylprednisolone succinate_NCI-H2122

Organism: Homo sapiens
Source: Harmonizome dataset Tahoe Therapeutics Tahoe 100M Perturbation Atlas
Set type: drug perturbation
Association: gene-drug perturbation associations by differential expression of gene following drug perturbation
Measurement: gene expression by RNA-seq

Methylprednisolone succinate perturbation in NCI-H2122 cell line (Tahoe Therapeutics)

Increased expression (100):
- GRB10 (growth factor receptor bound protein 10)
- KMT2C (lysine methyltransferase 2C)
- ZC3HAV1 (zinc finger CCCH-type containing, antiviral 1)
- BACE2 (beta-secretase 2)
- IFIT2 (interferon induced protein with tetratricopeptide repeats 2)
- MMAB (metabolism of cobalamin associated B)
- FAM13A (family with sequence similarity 13 member A)
- TXNRD1 (thioredoxin reductase 1)
- EFNA5 (ephrin A5)
- DSCAM (DS cell adhesion molecule)
- ESYT2 (extended synaptotagmin 2)
- ERO1A (endoplasmic reticulum oxidoreductase 1 alpha)
- SPTBN1 (spectrin beta, non-erythrocytic 1)
- ATP11A (ATPase phospholipid transporting 11A)
- PGK1 (phosphoglycerate kinase 1)
- ASAP1 (ArfGAP with SH3 domain, ankyrin repeat and PH domain 1)
- ELL2 (elongation factor for RNA polymerase II 2)
- KYNU (kynureninase)
- MAP4K4 (mitogen-activated protein kinase kinase kinase kinase 4)
- PDE10A (phosphodiesterase 10A)
- FN1 (fibronectin 1)
- PTK2 (protein tyrosine kinase 2)
- MYOF (myoferlin)
- PICALM (phosphatidylinositol binding clathrin assembly protein)
- ATP1B1 (ATPase Na+/K+ transporting subunit beta 1)
- OGA (O-GlcNAcase)
- PDE4D (phosphodiesterase 4D)
- RPL26 (ribosomal protein L26)
- RPL37A (ribosomal protein L37a)
- CRIM1 (cysteine rich transmembrane BMP regulator 1)
- BBX (BBX high mobility group box domain containing)
- PTMA (prothymosin alpha)
- ARHGAP26 (Rho GTPase activating protein 26)
- ERC2 (ELKS/RAB6-interacting/CAST family member 2)
- NF1 (neurofibromin 1)
- HNRNPU (heterogeneous nuclear ribonucleoprotein U)
- LMO7 (LIM domain 7)
- BIRC6 (baculoviral IAP repeat containing 6)
- MED13L (mediator complex subunit 13L)
- PRRC2C (proline rich coiled-coil 2C)
- GNPDA1 (glucosamine-6-phosphate deaminase 1)
- MICU1 (mitochondrial calcium uptake 1)
- ITPRID2 (ITPR interacting domain containing 2)
- RPS8 (ribosomal protein S8)
- SEC31A (SEC31 homolog A, COPII component)
- CTNND1 (catenin delta 1)
- RPS6 (ribosomal protein S6)
- AGAP1 (ArfGAP with GTPase domain, ankyrin repeat and PH domain 1)
- AKAP9 (A-kinase anchoring protein 9)
- PJA2 (praja ring finger ubiquitin ligase 2)
- YWHAZ (tyrosine 3-monooxygenase/tryptophan 5-monooxygenase activation protein zeta)
- SOD2 (superoxide dismutase 2)
- TPT1 (tumor protein, translationally-controlled 1)
- RPS3 (ribosomal protein S3)
- FNDC3B (fibronectin type III domain containing 3B)
- VIM (vimentin)
- DNER (delta/notch like EGF repeat containing)
- TJP1 (tight junction protein 1)
- EEF2 (eukaryotic translation elongation factor 2)
- FOXJ3 (forkhead box J3)
- B2M (beta-2-microglobulin)
- KDM3A (lysine demethylase 3A)
- RPL7 (ribosomal protein L7)
- SRP54 (signal recognition particle 54)
- SLC7A2 (solute carrier family 7 member 2)
- GALNT2 (polypeptide N-acetylgalactosaminyltransferase 2)
- CREB5 (cAMP responsive element binding protein 5)
- CAMTA1 (calmodulin binding transcription activator 1)
- BTAF1 (B-TFIID TATA-box binding protein associated factor 1)
- GMDS (GDP-mannose 4,6-dehydratase)
- RBM39 (RNA binding motif protein 39)
- LIMCH1 (LIM and calponin homology domains 1)
- EWSR1 (EWS RNA binding protein 1)
- RBPJ (recombination signal binding protein for immunoglobulin kappa J region)
- HNRNPA2B1 (heterogeneous nuclear ribonucleoprotein A2/B1)
- GPBP1 (GC-rich promoter binding protein 1)
- FNDC3A (fibronectin type III domain containing 3A)
- RPS25 (ribosomal protein S25)
- SQSTM1 (sequestosome 1)
- THOC2 (THO complex subunit 2)
- ANKRD12 (ankyrin repeat domain 12)
- PPP6R3 (protein phosphatase 6 regulatory subunit 3)
- MATR3 (matrin 3)
- CTNNA1 (catenin alpha 1)
- MED13 (mediator complex subunit 13)
- SLC7A11 (solute carrier family 7 member 11)
- SETD5 (SET domain containing 5)
- CLINT1 (clathrin interactor 1)
- NFKBIA (NFKB inhibitor alpha)
- CTBP2 (C-terminal binding protein 2)
- NUP58 (nucleoporin 58)
- LRCH3 (leucine rich repeats and calponin homology domain containing 3)
- CALM2 (calmodulin 2)
- RPLP0 (ribosomal protein lateral stalk subunit P0)
- FMNL2 (formin like 2)
- GSK3B (glycogen synthase kinase 3 beta)
- HERC4 (HECT and RLD domain containing E3 ubiquitin protein ligase 4)
- MGAT5 (alpha-1,6-mannosylglycoprotein 6-beta-N-acetylglucosaminyltransferase)
- CHD1 (chromodomain helicase DNA binding protein 1)
- ATP2C2 (ATPase secretory pathway Ca2+ transporting 2)

Decreased expression (100):
- PHLDB2 (pleckstrin homology like domain family B member 2)
- IGF2 (insulin like growth factor 2)
- KRT17 (keratin 17)
- MAST4 (microtubule associated serine/threonine kinase family member 4)
- LAMB3 (laminin subunit beta 3)
- ZMYND8 (zinc finger MYND-type containing 8)
- NDRG1 (N-myc downstream regulated 1)
- ROBO2 (roundabout guidance receptor 2)
- RUNX1 (RUNX family transcription factor 1)
- DOCK5 (dedicator of cytokinesis 5)
- DSPP (dentin sialophosphoprotein)
- S100A9 (S100 calcium binding protein A9)
- NKD1 (NKD inhibitor of Wnt signaling pathway 1)
- FMN1 (formin 1)
- TBC1D5 (TBC1 domain family member 5)
- SDC4 (syndecan 4)
- SRSF11 (serine and arginine rich splicing factor 11)
- NPTN (neuroplastin)
- VCL (vinculin)
- PTGES2 (prostaglandin E synthase 2)
- EZR (ezrin)
- MCL1 (MCL1 apoptosis regulator, BCL2 family member)
- TIMP3 (TIMP metallopeptidase inhibitor 3)
- IMMP2L (inner mitochondrial membrane peptidase subunit 2)
- MAP3K20 (mitogen-activated protein kinase kinase kinase 20)
- ASH1L (ASH1 like histone lysine methyltransferase)
- OSMR (oncostatin M receptor)
- LOC112694756 (uncharaterized LOC112694756)
- SOS2 (SOS Ras/Rho guanine nucleotide exchange factor 2)
- CXCL8 (C-X-C motif chemokine ligand 8)
- SLC25A37 (solute carrier family 25 member 37)
- ZC3H11A (zinc finger CCCH-type containing 11A)
- CD44 (CD44 molecule (IN blood group))
- GLG1 (golgi glycoprotein 1)
- IGFBP3 (insulin like growth factor binding protein 3)
- CEMIP (cell migration inducing hyaluronidase 1)
- RPS20 (ribosomal protein S20)
- KIF13B (kinesin family member 13B)
- MACC1 (MET transcriptional regulator MACC1)
- TM9SF3 (transmembrane 9 superfamily member 3)
- MAML2 (mastermind like transcriptional coactivator 2)
- EIF1 (eukaryotic translation initiation factor 1)
- CYP1B1 (cytochrome P450 family 1 subfamily B member 1)
- FLNB (filamin B)
- RAD51B (RAD51 paralog B)
- ANTXR2 (ANTXR cell adhesion molecule 2)
- EXOC6B (exocyst complex component 6B)
- RPL34 (ribosomal protein L34)
- CEBPZ (CCAAT enhancer binding protein zeta)
- MAP4 (microtubule associated protein 4)
- TXNIP (thioredoxin interacting protein)
- TMEM87A (transmembrane protein 87A)
- SRRM2 (serine/arginine repetitive matrix 2)
- ATOSA (atos homolog A)
- ERRFI1 (ERBB receptor feedback inhibitor 1)
- TPM4 (tropomyosin 4)
- RACK1 (receptor for activated C kinase 1)
- TNFRSF10B (TNF receptor superfamily member 10b)
- TBC1D8 (TBC1 domain family member 8)
- PARD3 (par-3 family cell polarity regulator)
- RPL18 (ribosomal protein L18)
- KCNMA1 (potassium calcium-activated channel subfamily M alpha 1)
- ACTG1 (actin gamma 1)
- ABI1 (abl interactor 1)
- SIPA1L3 (signal induced proliferation associated 1 like 3)
- GPCPD1 (glycerophosphocholine phosphodiesterase 1)
- AFF4 (ALF transcription elongation factor 4)
- CDCP1 (CUB domain containing protein 1)
- SVIL (supervillin)
- S100A11 (S100 calcium binding protein A11)
- IER3 (immediate early response 3)
- WDFY3 (WD repeat and FYVE domain containing 3)
- FAM193A (family with sequence similarity 193 member A)
- GBE1 (1,4-alpha-glucan branching enzyme 1)
- PPP2R2A (protein phosphatase 2 regulatory subunit Balpha)
- TSC22D2 (TSC22 domain family member 2)
- MBTD1 (mbt domain containing 1)
- ANKRD11 (ankyrin repeat domain 11)
- SIPA1L1 (signal induced proliferation associated 1 like 1)
- DSG2 (desmoglein 2)
- SLC38A1 (solute carrier family 38 member 1)
- G0S2 (G0/G1 switch 2)
- LPP (LIM domain containing preferred translocation partner in lipoma)
- SPRED2 (sprouty related EVH1 domain containing 2)
- CEACAM5 (CEA cell adhesion molecule 5)
- EEF1G (eukaryotic translation elongation factor 1 gamma)
- ETS2 (ETS proto-oncogene 2, transcription factor)
- EHBP1 (EH domain binding protein 1)
- TTC17 (tetratricopeptide repeat domain 17)
- MINDY2 (MINDY lysine 48 deubiquitinase 2)
- DENND4A (DENN domain containing 4A)
- GCC2 (GRIP and coiled-coil domain containing 2)
- PARD6B (par-6 family cell polarity regulator beta)
- RBM25 (RNA binding motif protein 25)
- MCTP1 (multiple C2 and transmembrane domain containing 1)
- RABGEF1 (RAB guanine nucleotide exchange factor 1)
- HMGA2 (high mobility group AT-hook 2)
- USP9X (ubiquitin specific peptidase 9 X-linked)
- JMJD1C (jumonji domain containing 1C)
- KANSL1 (KAT8 regulatory NSL complex subunit 1)
